# CTPB

Organism: Homo sapiens
Source: Enrichr library LINCS L1000 Chem Pert Consensus Sigs
Set type: genes differentially expressed after treatment with a drug or compound
Resource: https://maayanlab.cloud/sigcom-lincs/#/Download

Up-regulated or higher (242):
RNASE1 LAMP5 TXNDC9 RELN WEE1 CSAD MXRA8 ADGRF5 CLIC1 ADGRG6 INPP5A LRRFIP1 MX2 A2M MARCKSL1 SRSF11 SLC2A4RG MZT2A SEMA3B IGF1R IFT74 CXCL8 SYBU MATN2 TGFBR3
EIF5B KRT20 TBC1D9 NDC1 AMBP SALL1 CTSZ UBE2E3 NVL HOOK1 NR2F2 HNMT EIF2S3 PRDX2 TUBB2A RNASET2 OLFML2A GSPT1 ISG15 LRRC17 PIGB GPR183 MYO6 TBC1D9B CAP2
ECI2 TPBG TFPI IFI27 PTGER3 AZGP1 MSX1 DMD MBP ARHGAP29 UBE2C PNRC1 MOCOS ITGA2 IL11RA SDC2 QPRT RWDD1 TFPI2 NETO2 CROT SLC2A10 DFFB EIF5A ABAT
ASPN ZFP36L1 BRD2 EMP2 SERPIND1 TGFBI LAMP3 PPIG SLC43A3 CXCR4 TAF10 MICA IGFBP1 APOA2 COL3A1 LTBP1 PLXDC1 ECHDC2 IFIT1 TNFRSF12A NPRL2 COL5A2 USP47 LPCAT1 UGDH
SCML1 CCKBR FAM162A REL SEMA3A PRRC2A PLP2 EGR3 CX3CR1 AGO3 CYP4B1 RGS5 CCN2 GPX1 SELENOP PPIF AFP EVI5 AP1G2 CTSH FUBP1 STAT6 KDM6A LOXL1 CDK6
CTPS2 PLVAP CCN1 TENT5A PEG10 PALMD IGF2BP3 ELF4 HPGD KRT19 FGB CAMK2N1 ARHGDIB SLC75A1 SELENBP1 MAFB TIMP3 ESR1 SERPINF1 UBE2G2 GPC3 IRS1 F2R CSNK1A1 GRB14
FN1 ABCC3 UBQLN2 RADX PBX2 TYROBP ERGIC2 AHNAK2 FGG CALM3 DAXX DLK1 FZD2 SCUBE2 SHOX2 UCP2 IFI44L CLPX PLK2 CPVL CD99 RNF128 ALCAM THBD CD151
BANK1 IFI44 RGCC ETFB AP1S2 HSPG2 GNAS LPP CRABP1 BEX1 KCNN2 CCR7 PRAME OXA1L KHNYN COL4A5 COL18A1 BCHE SHTN1 TYRP1 PEG3 OAS1 USP4 ARMCX2 PLEKHA1
LAMB1 BAZ1A ZSCAN31 SNRNP25 DEGS1 MGP MKNK2 PPBP GPR37 USP3 ASPH CADM1 METTL5 VCL THBS1 HBB AHSG COCH DHRS2 KIF23 ZC3HAV1 COLEC12 PLIN2 ALB MMP11
SIRT3 GOLGA8A AREG SWAP70 LEF1 TOMM34 YWHAB FAM13A CXCL14 EIF4G1 GCFC2 CA12 SCGB2A2 SYNGR2 ACOX2 RAB38 TCEAL9

Down-regulated or lower (246):
ACLY, ACP5, ACSL1, ACTC1, ACTG2, ADO, AKAP12, AKT3, ALDH1A1, ALDOB, ALG5, ALOX5AP, ANKRD10, APOD, ARL8B, ASNS, ATMIN, ATP1B3, ATP2A2, ATP6V1B2, BAALC, BHLHE41, BICC1, BMP6, BTBD3,
C1QB, C1S, CALB1, CALML3, CASP10, CBS, CCR1, CCR9, CD38, CDH17, CEACAM1, CFD, CFH, CHST15, CHST2, CHTOP, CLDN10, CLIP3, CNTN1, COPE, COPS7A, COQ8A, CRISP3, CRISPLD2, CRYAB,
CSGALNACT1, CSTA, CTSB, CTSS, CXCL5, CYBA, CYCS, DACT1, DAPK1, DDIT4, DEPTOR, DES, DESI2, DNAJA3, DNTT, DPP4, DRAM1, DSG3, DSP, DYRK4, EIF4EBP1, ENPP2, ETHE1, FABP5, FBLN5,
FBP1, FBXO21, FEZ1, FGFR3, FHL1, FSD1, FXYD6, G3BP1, GABARAPL1, GABRP, GALNT12, GALNT14, GCNT3, GNA11, GNAI1, GNPTAB, GOLPH3, GRAMD4, GSAP, GSDMB, GSTP1, GTF3A, HDGFL3, HOPX, HPRT1,
HSD11B1, IL13RA2, IL17RB, IL32, IMPA1, IMPA2, IRS2, ITGAM, KANK1, KAZN, KCNJ16, KDM5D, KLK10, KLK11, KRT14, KRT16, KRT17, KRT6A, KRT6B, KRT81, LAPTM4B, LMO4, LRRC59, MAGEB2, MALL,
MAMLD1, MAOB, MARCO, MGAM, MICU2, MID1, MKKS, MME, MMP7, MPPED2, MSMB, MT1G, MT1H, MT1M, MT1X, MT2A, MTHFD1, MTHFD2, MYH11, MYRF, NBL1, NCAN, NFASC, NLRP2, NRCAM,
NRIP1, NSG1, NXN, OAT, OLFM4, OPTN, PCDH9, PCK1, PCNA, PDE4B, PDE4DIP, PDGFRA, PDLIM3, PEPD, PFKFB3, PFKP, PHGDH, PIP5K1B, PKP1, PLBD1, PLPP3, PMP22, POLR1D, PRDX4, PRKCA,
PROM1, PRPSAP1, PRSS3, PSMD8, PTGDS, PXMP2, PYCR1, PYGB, RAP1GAP2, RARRES1, RNF6, RRAGD, S100A12, S100A13, S100A6, S100A8, S100A9, SAP18, SCN3A, SCRG1, SEC14L1, SEPHS1, SERINC5, SERPINB1, SERPINB4,
SERPINE2, SGK1, SH3BP4, SIK1, SIRPA, SLC1A3, SLC25A5, SLC2A5, SLC4A4, SLC7A1, SLC7A5, SLC7A7, SNAP25, SOD2, SPINT2, SPON1, SST, STK32B, SUCLA2, SULF1, SULT1C2, SUV39H1, TARP, TCEAL2, TFEC,
TGM2, TLR4, TM4SF4, TM6SF1, TM9SF2, TMEM100, TMEM70, TNFAIP2, TNS3, TPM2, TRAPPC3, TUBB6, UBE3C, UFM1, VSIG4, WWC1, XPNPEP1, XYLT1, ZMYM2, ZNF146, ZNF586
